Organism: Homo sapiens
Source: Enrichr library LINCS L1000 Chem Pert
Set type: genes differentially expressed after treatment with a drug or compound
Resource: https://clue.io/

Up-regulated or higher (152):
RAB31, HEATR1, RAD51C, PIP4K2A, ADAMTS7, BFSP2, KAT6A, PRELP, EEF1A2, IL16, ABI2, ANGPT2, MACF1, CD99, OR2B2, ATP9B, PLK1, CXCL9, SPACA9, GUF1, SYK, LRPAP1, HCG4B, CA4, CCDC15,
DNAJB4, C6orf62, GPC4, PTGDR, IL6ST, KIF2C, PIP, HADHA, CDH15, ANKRD17, GZMA, GYS1, CTNNA1, CBX3, CDC5L, CST8, ARMC9, ARHGAP6, APOE, ADCY2, ENPP4, TCP10L3, MPC2, ZNF512B, ARHGEF6,
BZW1, GCLC, PPP1R17, GOLGA1, AASS, NUDT21, DDX28, STIMATE, RGS2, LRRC14, PNMA2, HIC2, GPC1, LDAH, UTP14A, HNRNPAB, ARNT2, ADM, CHI3L1, BDH2, CALU, PDHX, ANP32A, ABCF2, ANO10,
KIF15, UBQLN2, H2BC8, LOC145678, CCPG1, HAVCR1, PKP3, CD163, UBE2C, CA3, FZR1, MAPRE3, CDC14A, CCDC25, MYLK, GOLGB1, GATA1, TF, ATP2C1, NOX4, NTRK2, GSAP, CASP1, CCR9, GUCY1B1,
AMDHD2, DCTN5, COL1A1, GLUL, CYLD, ABI3BP, DDIT4, CERS4, ARID1A, GTF2A2, CASC3, ATP2B3, DTNA, ACO2, CUL3, APOOL, EIF6, COPS8, ATP5F1D, CCL25, BAP1, ASMTL, SYNGR3, REX1BD, ATP2B1,
TSKU, LAMA2, ACSBG1, LSM14A, PAIP1, BMP7, CEP85, C2orf72, YKT6, CD93, CTBP1, FSTL3, AKR1B1, DNAJA2, ACTG1, KRT10, ARG2, CACNA1G, MVB12B, JPT2, HRC, DDB1, DHRS7, HDAC6, CNTN2,
TGFB2, CEP164

Down-regulated or lower (192):
ABCC3, ABCG1, ADCK2, AGRN, AIMP1, AIMP2, AJAP1, AKR7A3, ANK1, ANKRD36BP2, APOE, ARHGAP33, ARHGDIB, ARMC8, ASB1, ASMT, ASS1, ATM, ATP5MJ, ATP6V0A1, ATP6V1D, ATP8A1, AXIN1, B9D1, BAD,
BATF, BCKDHB, BMP1, BTN3A1, C14orf93, C2CD2, C2CD5, CACFD1, CACNA1G, CACNA1I, CADM4, CALM1, CALM3, CALML5, CAMLG, CAND2, CAPN6, CASQ2, CBFA2T2, CCL18, CCSER2, CD164, CD226, CD27, CD320,
CD40, CD47, CD7, CD84, CHAD, CHMP2B, CHPF2, CHRND, CIZ1, CLTA, CNN3, COL4A3, COL8A1, CPNE6, CR2, CREB1, CTDP1, DAXX, DAZAP1, DCAF8, DDX19A, DDX3X, DEGS1, DHX29, DHX32,
DNAH6, DNAJB6, DNAJC1, DNAJC4, DOCK10, DOCK9, DPP6, DPYD, DSCR4, DSG2, DUSP22, DYRK4, EIF4A1, ELAVL4, ENOPH1, ERBIN, EXOSC2, FBN1, FGF21, FGFR2, FLAD1, FOXO4, GAD1, GART, GFI1B,
GOLGA6A, GPATCH3, GPR65, GRK3, GRM4, GTF2A1, GTF2E2, GTF3C2, HGF, HHEX, HINT1, HMBS, HROB, HSPH1, HTATSF1, ID4, IGFALS, IGFBP1, IGHM, IHH, IL1R1, ITGB5, KCND3, KIAA0753, KLHDC2,
KLK13, LILRB3, MAN2B1, MAPKAPK2, MFNG, MSH6, MTDH, MYL9, NCK2, NOC2L, NOTCH1, NPEPL1, NQO1, NRAS, NSG2, NUP133, NUS1P3, OGFOD3, OXCT1, PAICS, PCLAF, PHKG2, PIK3R3, PKLR, PPAN,
PPID, PRB1, PSMC6, PTK2B, PTMA, PTPN13, RECK, REEP4, RPA1, RPAP1, RPL18, RPN1, RREB1, SERPINB13, SKP1, SOD2, SOX11, SPAG7, SPINK2, SRC, SSTR3, TAC1, TASOR2, TFDP1, THAP11,
TIMM17B, TJP1, TMEM109, TMEM8B, TP53BP1, UFM1, VCL, WHRN, XBP1, ZNF783, ZNF787, ZNF79, ZNHIT2, ZNHIT3, ZNHIT6, ZSCAN18, ZSCAN2

Gene set: CPC006 HA1E 24H-mst- 312-11.1
